# CPC006 A673 6H-BRD-K31342827-12.12

Organism: Homo sapiens
Source: Enrichr library LINCS L1000 Chem Pert
Set type: genes differentially expressed after treatment with a drug or compound
Resource: https://clue.io/

Up-regulated or higher (96):
- ACKR4 (atypical chemokine receptor 4)
- ACSL3 (acyl-CoA synthetase long chain family member 3)
- ACTN2 (actinin alpha 2)
- AGO2 (argonaute RISC catalytic component 2)
- ALDH6A1 (aldehyde dehydrogenase 6 family member A1)
- ALPG (alkaline phosphatase, germ cell)
- ANGPT2 (angiopoietin 2)
- ANK1 (ankyrin 1)
- ANXA11 (annexin A11)
- APBA1 (amyloid beta precursor protein binding family A member 1)
- ARHGAP28 (Rho GTPase activating protein 28)
- ARIH1 (ariadne RBR E3 ubiquitin protein ligase 1)
- ARSD (arylsulfatase D)
- ATP2B2 (ATPase plasma membrane Ca2+ transporting 2)
- ATP5PF (ATP synthase peripheral stalk subunit F6)
- ATP8B2 (ATPase phospholipid transporting 8B2)
- ATRAID (all-trans retinoic acid induced differentiation factor)
- BATF (basic leucine zipper ATF-like transcription factor)
- BCL6 (BCL6 transcription repressor)
- BIN3 (bridging integrator 3)
- C3orf36 (chromosome 3 putative open reading frame 36)
- CA12 (carbonic anhydrase 12)
- CACYBP (calcyclin binding protein)
- CASP1 (caspase 1)
- CBFA2T2 (CBFA2/RUNX1 partner transcriptional co-repressor 2)
- CCDC30 (coiled-coil domain containing 30)
- CCND2 (cyclin D2)
- CD52 (CD52 molecule)
- CDK10 (cyclin dependent kinase 10)
- CDK2 (cyclin dependent kinase 2)
- CDK2AP1 (cyclin dependent kinase 2 associated protein 1)
- CFAP68 (cilia and flagella associated protein 68)
- CHRDL1 (chordin like 1)
- CLPX (caseinolytic mitochondrial matrix peptidase chaperone subunit X)
- COCH (cochlin)
- COPS8 (COP9 signalosome subunit 8)
- CORO1A (coronin 1A)
- CTDSP2 (CTD small phosphatase 2)
- CUL4B (cullin 4B)
- CYP51A1 (cytochrome P450 family 51 subfamily A member 1)
- DDR1 (discoidin domain receptor tyrosine kinase 1)
- DLK2 (delta like non-canonical Notch ligand 2)
- DMWD (DM1 locus, WD repeat containing)
- DNAJC9 (DnaJ heat shock protein family (Hsp40) member C9)
- DSG2 (desmoglein 2)
- EHD1 (EH domain containing 1)
- EP400 (E1A binding protein p400)
- FEZ2 (fasciculation and elongation protein zeta 2)
- GGCX (gamma-glutamyl carboxylase)
- GNB5 (G protein subunit beta 5)
- GPR135 (G protein-coupled receptor 135)
- GZMK (granzyme K)
- IDH1 (isocitrate dehydrogenase (NADP(+)) 1)
- IDH2 (isocitrate dehydrogenase (NADP(+)) 2)
- IDUA (alpha-L-iduronidase)
- ITCH (itchy E3 ubiquitin protein ligase)
- ITGA2 (integrin subunit alpha 2)
- KATNA1 (katanin catalytic subunit A1)
- KCNJ12 (potassium inwardly rectifying channel subfamily J member 12)
- KLK8 (kallikrein related peptidase 8)
- KRT15 (keratin 15)
- KRT16 (keratin 16)
- LCN2 (lipocalin 2)
- LHCGR (luteinizing hormone/choriogonadotropin receptor)
- LOC100508797
- MAP1LC3B (microtubule associated protein 1 light chain 3 beta)
- NAXD (NAD(P)HX dehydratase)
- NOTCH1 (notch receptor 1)
- NPR1 (natriuretic peptide receptor 1)
- NTRK2 (neurotrophic receptor tyrosine kinase 2)
- ODF2 (outer dense fiber of sperm tails 2)
- OGFOD2 (2-oxoglutarate and iron dependent oxygenase domain containing 2)
- PDE4DIP (phosphodiesterase 4D interacting protein)
- PIGF (phosphatidylinositol glycan anchor biosynthesis class F)
- PIN1P1 (peptidylprolyl cis/trans isomerase, NIMA-interacting 1 pseudogene 1)
- PLEKHM1 (pleckstrin homology and RUN domain containing M1)
- PMAIP1 (phorbol-12-myristate-13-acetate-induced protein 1)
- PPP2R5D (protein phosphatase 2 regulatory subunit B'delta)
- PRPF4 (pre-mRNA splicing tri-snRNP complex factor PRPF4)
- PTPN14 (protein tyrosine phosphatase non-receptor type 14)
- PTPRC (protein tyrosine phosphatase receptor type C)
- PVR (PVR cell adhesion molecule)
- PWP1 (PWP1 homolog, endonuclein)
- RPL39L (ribosomal protein L39 like)
- SCN7A (sodium voltage-gated channel alpha subunit 7)
- SHTN1 (shootin 1)
- SRCAP (Snf2 related CREBBP activator protein)
- TAOK1 (TAO kinase 1)
- TIMM9 (translocase of inner mitochondrial membrane 9)
- TRPM3 (transient receptor potential cation channel subfamily M member 3)
- VHL (von Hippel-Lindau tumor suppressor)
- WDR7 (WD repeat domain 7)
- XBP1 (X-box binding protein 1)
- XPO6 (exportin 6)
- ZNF821 (zinc finger protein 821)
- ZSWIM8 (zinc finger SWIM-type containing 8)

Down-regulated or lower (84):
- ABCA5 (ATP binding cassette subfamily A member 5)
- ABCD3 (ATP binding cassette subfamily D member 3)
- ACOX1 (acyl-CoA oxidase 1)
- ADD3 (adducin 3)
- AGK (acylglycerol kinase)
- AMPD1 (adenosine monophosphate deaminase 1)
- AMPD2 (adenosine monophosphate deaminase 2)
- ANO3 (anoctamin 3)
- AP3S2 (adaptor related protein complex 3 subunit sigma 2)
- APEH (acylaminoacyl-peptide hydrolase)
- APMAP (adipocyte plasma membrane associated protein)
- ARAP2 (ArfGAP with RhoGAP domain, ankyrin repeat and PH domain 2)
- ARFRP1 (ARF related protein 1)
- ARHGAP25 (Rho GTPase activating protein 25)
- ARRB2 (arrestin beta 2)
- ATF6 (activating transcription factor 6)
- ATP2C1 (ATPase secretory pathway Ca2+ transporting 1)
- ATP5MJ (ATP synthase membrane subunit j)
- ATXN2L (ataxin 2 like)
- ATXN7L1 (ataxin 7 like 1)
- BBS4 (Bardet-Biedl syndrome 4)
- BLK (BLK proto-oncogene, Src family tyrosine kinase)
- CA5BP1 (carbonic anhydrase 5B pseudogene 1)
- CALML4 (calmodulin like 4)
- CCDC25 (coiled-coil domain containing 25)
- CCKBR (cholecystokinin B receptor)
- CCT8L2 (chaperonin containing TCP1 subunit 8 like 2)
- CCZ1 (CCZ1 vacuolar protein trafficking and biogenesis associated)
- CDC14B (cell division cycle 14B)
- CDKN2A (cyclin dependent kinase inhibitor 2A)
- CHD3 (chromodomain helicase DNA binding protein 3)
- CLBA1 (clathrin binding box of aftiphilin containing 1)
- COPZ2 (coat protein complex I subunit zeta 2)
- CPLANE1 (ciliogenesis and planar polarity effector complex subunit 1)
- CPS1 (carbamoyl-phosphate synthase 1)
- CXCR1 (C-X-C motif chemokine receptor 1)
- DAG1 (dystroglycan 1)
- DHRS2 (dehydrogenase/reductase 2)
- DNAJC4 (DnaJ heat shock protein family (Hsp40) member C4)
- DPYD (dihydropyrimidine dehydrogenase)
- DTX3 (deltex E3 ubiquitin ligase 3)
- DYRK2 (dual specificity tyrosine phosphorylation regulated kinase 2)
- EML3 (EMAP like 3)
- ENPP1 (ectonucleotide pyrophosphatase/phosphodiesterase 1)
- FZR1 (fizzy and cell division cycle 20 related 1)
- GATA2 (GATA binding protein 2)
- GATA3 (GATA binding protein 3)
- GRIN1 (glutamate ionotropic receptor NMDA type subunit 1)
- HADHA (hydroxyacyl-CoA dehydrogenase trifunctional multienzyme complex subunit alpha)
- HAUS5 (HAUS augmin like complex subunit 5)
- HDC (histidine decarboxylase)
- HFE (homeostatic iron regulator)
- HHEX (hematopoietically expressed homeobox)
- HLA-DRA (major histocompatibility complex, class II, DR alpha)
- HOXA10 (homeobox A10)
- HRK (harakiri, BCL2 interacting protein)
- HSPH1 (heat shock protein family H (Hsp110) member 1)
- HTR3A (5-hydroxytryptamine receptor 3A)
- IGHM (immunoglobulin heavy constant mu)
- IL1B (interleukin 1 beta)
- MELK (maternal embryonic leucine zipper kinase)
- MFNG (MFNG O-fucosylpeptide 3-beta-N-acetylglucosaminyltransferase)
- NIT1 (nitrilase 1)
- OXA1L (OXA1L mitochondrial inner membrane insertase)
- PRDX6 (peroxiredoxin 6)
- PSMC6 (proteasome 26S subunit, ATPase 6)
- PTK2B (protein tyrosine kinase 2 beta)
- RETREG2 (reticulophagy regulator family member 2)
- RNH1 (ribonuclease/angiogenin inhibitor 1)
- RPIA (ribose 5-phosphate isomerase A)
- SIRT5 (sirtuin 5)
- SMC3 (structural maintenance of chromosomes 3)
- SMYD3 (SET and MYND domain containing 3)
- SYDE1 (synapse defective Rho GTPase activating protein 1)
- TFDP1 (transcription factor Dp-1)
- TMEM230 (transmembrane protein 230)
- TRAPPC13 (trafficking protein particle complex subunit 13)
- TRAPPC3 (trafficking protein particle complex subunit 3)
- WAC (WW domain containing adaptor with coiled-coil)
- WASHC3 (WASH complex subunit 3)
- XPNPEP2 (X-prolyl aminopeptidase 2)
- ZSCAN18 (zinc finger and SCAN domain containing 18)
- ZSCAN2 (zinc finger and SCAN domain containing 2)
- ZSWIM1 (zinc finger SWIM-type containing 1)
